Goserelin (acetate)_AN3 CA
Homo sapiens, Harmonizome dataset Tahoe Therapeutics Tahoe 100M Perturbation Atlas

Goserelin (acetate) perturbation in AN3 CA cell line (Tahoe Therapeutics)

Set type: drug perturbation
Association: gene-drug perturbation associations by differential expression of gene following drug perturbation
Measurement: gene expression by RNA-seq

Increased expression (100):
- MGP (matrix Gla protein)
- VEGFA (vascular endothelial growth factor A)
- NPM1 (nucleophosmin 1)
- MEST (mesoderm specific transcript)
- PDE4D (phosphodiesterase 4D)
- HNRNPA2B1 (heterogeneous nuclear ribonucleoprotein A2/B1)
- TRIO (trio Rho guanine nucleotide exchange factor)
- RPS3 (ribosomal protein S3)
- FNIP1 (folliculin interacting protein 1)
- PDE10A (phosphodiesterase 10A)
- TSHZ2 (teashirt zinc finger homeobox 2)
- BNIP3 (BCL2 interacting protein 3)
- HSP90AB1 (heat shock protein 90 alpha family class B member 1)
- TOP2B (DNA topoisomerase II beta)
- GSE1 (Gse1 coiled-coil protein)
- SFPQ (splicing factor proline and glutamine rich)
- EIF4G2 (eukaryotic translation initiation factor 4 gamma 2)
- RPS12 (ribosomal protein S12)
- BRD4 (bromodomain containing 4)
- HNRNPA1 (heterogeneous nuclear ribonucleoprotein A1)
- PRPF40A (pre-mRNA processing factor 40A)
- HNRNPU (heterogeneous nuclear ribonucleoprotein U)
- HSPA8 (heat shock protein family A (Hsp70) member 8)
- ZFAND3 (zinc finger AN1-type containing 3)
- FGFR1 (fibroblast growth factor receptor 1)
- CENPF (centromere protein F)
- ZNF292 (zinc finger protein 292)
- PDK4 (pyruvate dehydrogenase kinase 4)
- HNRNPM (heterogeneous nuclear ribonucleoprotein M)
- EIF3A (eukaryotic translation initiation factor 3 subunit A)
- USP9X (ubiquitin specific peptidase 9 X-linked)
- RPS2 (ribosomal protein S2)
- HNRNPH1 (heterogeneous nuclear ribonucleoprotein H1)
- CAMTA1 (calmodulin binding transcription activator 1)
- RPS6 (ribosomal protein S6)
- ENAH (ENAH actin regulator)
- SFTPA2 (surfactant protein A2)
- EEF1G (eukaryotic translation elongation factor 1 gamma)
- ARRDC3 (arrestin domain containing 3)
- ECPAS (Ecm29 proteasome adaptor and scaffold)
- NIN (ninein)
- ZMIZ1 (zinc finger MIZ-type containing 1)
- RPL3 (ribosomal protein L3)
- SLC2A3 (solute carrier family 2 member 3)
- QKI (QKI, KH domain containing RNA binding)
- RAD23B (RAD23 nucleotide excision repair protein B)
- DNAJC5 (DnaJ heat shock protein family (Hsp40) member C5)
- SLK (STE20 like kinase)
- NCKAP1 (NCK associated protein 1)
- UBR5 (ubiquitin protein ligase E3 component n-recognin 5)
- EIF4B (eukaryotic translation initiation factor 4B)
- MATR3 (matrin 3)
- EGLN1 (egl-9 family hypoxia inducible factor 1)
- RPL26 (ribosomal protein L26)
- ARHGAP21 (Rho GTPase activating protein 21)
- ATP11A (ATPase phospholipid transporting 11A)
- PRRC2C (proline rich coiled-coil 2C)
- RPL14 (ribosomal protein L14)
- SMC1A (structural maintenance of chromosomes 1A)
- BCOR (BCL6 corepressor)
- PHIP (PHIP subunit of CUL4-Ring ligase complex)
- IPO7 (importin 7)
- FER (FER tyrosine kinase)
- HSPA4 (heat shock protein family A (Hsp70) member 4)
- ADM (adrenomedullin)
- RSRC2 (arginine and serine rich coiled-coil 2)
- MYOF (myoferlin)
- ZFP36L1 (ZFP36 like 1 zinc finger CCCH-type)
- PIAS2 (protein inhibitor of activated STAT 2)
- LUC7L3 (LUC7 like 3 pre-mRNA splicing factor)
- SIPA1L1 (signal induced proliferation associated 1 like 1)
- MACF1 (microtubule actin crosslinking factor 1)
- PHF3 (PHD finger protein 3)
- TRA2A (transformer 2 alpha homolog)
- FGFR2 (fibroblast growth factor receptor 2)
- AKAP12 (A-kinase anchoring protein 12)
- BUB3 (BUB3 mitotic checkpoint protein)
- PIK3R1 (phosphoinositide-3-kinase regulatory subunit 1)
- NAMPT (nicotinamide phosphoribosyltransferase)
- RACK1 (receptor for activated C kinase 1)
- RBM33 (RNA binding motif protein 33)
- ANKS1B (ankyrin repeat and sterile alpha motif domain containing 1B)
- JMJD1C (jumonji domain containing 1C)
- SMAP1 (small ArfGAP 1)
- HNRNPR (heterogeneous nuclear ribonucleoprotein R)
- PDE4B (phosphodiesterase 4B)
- ANO6 (anoctamin 6)
- FNDC3B (fibronectin type III domain containing 3B)
- SYNCRIP (synaptotagmin binding cytoplasmic RNA interacting protein)
- SCAF4 (SR-related CTD associated factor 4)
- SPTBN1 (spectrin beta, non-erythrocytic 1)
- PTPN11 (protein tyrosine phosphatase non-receptor type 11)
- FAM168A (family with sequence similarity 168 member A)
- H1-2 (H1.2 linker histone, cluster member)
- CORO1C (coronin 1C)
- ZNF148 (zinc finger protein 148)
- DNAJB6 (DnaJ heat shock protein family (Hsp40) member B6)
- HNRNPK (heterogeneous nuclear ribonucleoprotein K)
- H1-4 (H1.4 linker histone, cluster member)
- WBP11 (WW domain binding protein 11)

Decreased expression (100):
- GAPDH (glyceraldehyde-3-phosphate dehydrogenase)
- HSP90B1 (heat shock protein 90 beta family member 1)
- PEG10 (paternally expressed 10)
- HSPA5 (heat shock protein family A (Hsp70) member 5)
- TPK1 (thiamin pyrophosphokinase 1)
- PABPC1 (poly(A) binding protein cytoplasmic 1)
- IMMP2L (inner mitochondrial membrane peptidase subunit 2)
- PRKG1 (protein kinase cGMP-dependent 1)
- CADM2 (cell adhesion molecule 2)
- NDRG1 (N-myc downstream regulated 1)
- B3GALT1 (beta-1,3-galactosyltransferase 1)
- EEF2 (eukaryotic translation elongation factor 2)
- PDIA3 (protein disulfide isomerase family A member 3)
- TMSB10 (thymosin beta 10)
- HSP90AA1 (heat shock protein 90 alpha family class A member 1)
- MEOX2 (mesenchyme homeobox 2)
- FTL (ferritin light chain)
- COL1A2 (collagen type I alpha 2 chain)
- DLG1 (discs large MAGUK scaffold protein 1)
- ERO1A (endoplasmic reticulum oxidoreductase 1 alpha)
- PKM (pyruvate kinase M1/2)
- RPS25 (ribosomal protein S25)
- RPL35A (ribosomal protein L35a)
- P4HB (prolyl 4-hydroxylase subunit beta)
- VIM (vimentin)
- RPLP1 (ribosomal protein lateral stalk subunit P1)
- NFIB (nuclear factor I B)
- ASH1L (ASH1 like histone lysine methyltransferase)
- LARP1 (La ribonucleoprotein 1, translational regulator)
- FN1 (fibronectin 1)
- APBB2 (amyloid beta precursor protein binding family B member 2)
- NT5C2 (5'-nucleotidase, cytosolic II)
- SREBF2 (sterol regulatory element binding transcription factor 2)
- TPM4 (tropomyosin 4)
- HMGA2 (high mobility group AT-hook 2)
- TULP4 (TUB like protein 4)
- TUBB (tubulin beta class I)
- CANX (calnexin)
- ARID4B (AT-rich interaction domain 4B)
- CAMK2D (calcium/calmodulin dependent protein kinase II delta)
- ZEB1 (zinc finger E-box binding homeobox 1)
- IER3 (immediate early response 3)
- AK1 (adenylate kinase 1)
- BSG (basigin (Ok blood group))
- CALR (calreticulin)
- P4HA1 (prolyl 4-hydroxylase subunit alpha 1)
- FBXW11 (F-box and WD repeat domain containing 11)
- FBXO11 (F-box protein 11)
- MAML2 (mastermind like transcriptional coactivator 2)
- NFIA (nuclear factor I A)
- S100A10 (S100 calcium binding protein A10)
- PDGFC (platelet derived growth factor C)
- SBF2 (SET binding factor 2)
- ERBIN (erbb2 interacting protein)
- STRN3 (striatin 3)
- BIRC6 (baculoviral IAP repeat containing 6)
- VDAC1 (voltage dependent anion channel 1)
- HERC4 (HECT and RLD domain containing E3 ubiquitin protein ligase 4)
- RPS5 (ribosomal protein S5)
- AP3B1 (adaptor related protein complex 3 subunit beta 1)
- DENND1A (DENN domain containing 1A)
- KDM5B (lysine demethylase 5B)
- RPS20 (ribosomal protein S20)
- ACTG1 (actin gamma 1)
- HBP1 (HMG-box transcription factor 1)
- SIPA1L3 (signal induced proliferation associated 1 like 3)
- MAP1LC3B (microtubule associated protein 1 light chain 3 beta)
- RPL28 (ribosomal protein L28)
- RHEB (Ras homolog, mTORC1 binding)
- PIK3C2A (phosphatidylinositol-4-phosphate 3-kinase catalytic subunit type 2 alpha)
- WSB1 (WD repeat and SOCS box containing 1)
- CLASP2 (cytoplasmic linker associated protein 2)
- COTL1 (coactosin like F-actin binding protein 1)
- RPL31 (ribosomal protein L31)
- BLTP2 (bridge-like lipid transfer protein family member 2)
- RNF19A (ring finger protein 19A, RBR E3 ubiquitin protein ligase)
- ARHGAP12 (Rho GTPase activating protein 12)
- ANXA2 (annexin A2)
- EIF1 (eukaryotic translation initiation factor 1)
- SLC25A36 (solute carrier family 25 member 36)
- NUP153 (nucleoporin 153)
- TRIM24 (tripartite motif containing 24)
- TSC22D2 (TSC22 domain family member 2)
- REV3L (REV3 like, DNA directed polymerase zeta catalytic subunit)
- DTNA (dystrobrevin alpha)
- RICTOR (RPTOR independent companion of MTOR complex 2)
- LMAN1 (lectin, mannose binding 1)
- SLC38A1 (solute carrier family 38 member 1)
- ATP1B3 (ATPase Na+/K+ transporting subunit beta 3)
- KPNB1 (karyopherin subunit beta 1)
- MTHFD1L (methylenetetrahydrofolate dehydrogenase (NADP+ dependent) 1 like)
- TIMP2 (TIMP metallopeptidase inhibitor 2)
- ATP8A1 (ATPase phospholipid transporting 8A1)
- COG5 (component of oligomeric golgi complex 5)
- TMEM123 (transmembrane protein 123)
- IARS1 (isoleucyl-tRNA synthetase 1)
- AKAP10 (A-kinase anchoring protein 10)
- LCORL (ligand dependent nuclear receptor corepressor like)
- POLR2A (RNA polymerase II subunit A)
- SCLT1 (sodium channel and clathrin linker 1)
